Organism: Homo sapiens
Source: Harmonizome dataset LINCS L1000 CMAP CRISPR Knockout Consensus Signatures
Set type: gene perturbation
Association: gene-gene associations by differential expression of gene A following perturbation of gene B
Measurement: gene expression by L1000 assay

Increased expression (249):
XIC AQP3 CYP4B1 SLPI PLK1 KYNU DAXX MAGEA3 SERPINB5 S100A7 ACTA2 ID3 ROBO1 CSTA TRIM29 PI3 NEBL TSC22D1 DNAJC12 KRT14 SLC1A1 GRB7 SLC39A8 DSP KRT7
ALDH5A1 EPCAM SPRED2 GPM6B CHN1 ZNF395 SFN CST1 SLC12A2 CSRP2 MMP10 GPRC5A ATP6V0D1 SCNN1A EMP2 TFAP2C ITM2C RNASET2 KLK10 S100A9 KRT5 DEFB1 TACSTD2 TCIM FXYD3
STON1 ADD3 IFI27 ATF3 MAGEA12 ARNT2 RFC2 LY6D LAMP3 BIRC3 IRF6 SNX13 SERPINA5 LAMC2 KRT13 CRK MUC16 LRP4 PODXL S100P GSTZ1 TP53I3 FGFR2 CXADR ETHE1
UFC1 BAALC RSL1D1 SCGB2A2 ISG20 MSMO1 ABCG2 KRT6A RCAN1 PTPRZ1 TFRC POU4F1 HSPH1 DRC9 LMO2 HSPA6 EDN3 HSD11B2 SMARCD2 BCAT1 PON2 RHCG CSGALNACT1 EPB41L4B CLCA2
RAB5C CEACAM6 SCEL SORL1 KRT17 CXCL1 POU2AF1 STXBP2 GMDS LPIN1 CLTB FOXG1 VAMP8 RAB25 MYO5C PDE4B SPRR1B ID1 REEP5 S100A2 ELF3 ERAP2 MRPS18B HSPA4 S100A14
KRT81 HSP90AA1 S100A8 CFAP298 LINC00623 PON3 XPNPEP1 SPRR1A CLDN7 PRSS21 ITGB4 NAGK INHBB PERP SPOCK2 HOXB7 ALDOB BID COPA LYPD1 PTGES RGCC SPRR2B PRR13 CRELD2
BPHL UGP2 ACAA1 CTTN SPARCL1 CAPNS1 NFATC3 LYPD3 CALML5 IMPDH2 HCRT CCT4 UBE2J1 MST1R EFNA1 CD59 SGPL1 WASHC4 DNAJA1 MGMT GDI2 SELE BHLHE41 HMGCS1 ABITRAM
AGR2 USP18 DAP CHPT1 HSPA1A TM4SF1 ERVMER34-1 IK MRPL18 RGL2 TDO2 KRT16 CCN2 MREG ITGA6 DAZAP2 PDCD6 SDC1 CFH GCHFR RTCA AQP9 FABP1 CSTB EIF4EBP1
BRINP3 FGFBP1 DHRS3 ALDH3B1 ITPR2 PLCG2 SMYD2 MED6 CDC123 MAFB CLIC5 MTUS1 HYAL1 SULT1A1 FDPS OXA1L FTSJ3 NELFE SPATA2L CLTA KRT15 MMP19 IL10RB POLR2I AATF
ISLR PLXNB2 TRIM14 DSG1 ALCAM ZFP36L2 EIF5 TMEM45A AUP1 FDXR KRT6B CD79A MAGEA1 EHF ATP6V1C1 RAB11FIP1 ESD KLK8 AMDHD2 KMO CAMK2N1 LRRFIP1 PIGP RBMS1

Decreased expression (250):
RPS4Y1, LSM5, KDM5D, EIF1AY, DNAJA3, BEX1, IGFBP5, S100A4, LYN, PHACTR2, G0S2, WSB1, PLOD2, SERPINE2, LGALS1, PCLAF, RTN2, TMEM158, DDX3Y, PRKAR2B, FRY, SFRP1, ITGA7, SPOCK1, PCP4,
BIN1, ACTC1, ARMCX1, CPB1, PPP1R1A, AGT, IMPA2, FSTL1, HERPUD1, EFNB2, DES, UCHL1, MTCL1, CKM, ADAM9, ENC1, AKR1B1, EHD2, IPO13, PRKCB, ZBTB18, ABCB6, NRCAM, NPY, AZGP1,
MEIS2, CTSH, FBN2, S100A6, RIN2, FHL1, TMSB15A, SPINK2, TNC, TLK2, ADCY9, TXNIP, PDGFC, PRDX2, GSTM3, HBD, CRYAB, DUSP5, UQCR11, NOTCH2NLA, PTGS2, CCND2, LRP2, DNAJB14, PFDN4,
NAV3, DCLK1, AKR1C3, GRAMD4, LRP8, NPR3, CTSG, PTPRD, LGR5, TLE4, BTF3P11, ABCB1, TTN, PTGER3, PRC1, P3H2, EML3, TFF3, RUFY3, SLC75A1, CKS2, NID2, DEPTOR, PLK2, UGCG,
KCNE4, VIM, BMP4, EPHA4, SLC4A4, SMYD3, MAP7, GSAP, GBE1, ZWINT, FLNC, ATP1A2, SCD5, RHOBTB3, MSL2, ITM2A, PLAT, FKBP1B, RNASE3, NINJ2, BNIP3, PLIN1, NOTCH2, LDB3, IFI6,
USP48, ABCC4, SFRP4, ADGRL2, RBFOX1, CILP, IPO5, SUCO, PPP2R3A, CALCA, BLTP1, CA3, PMP22, RAD21, VCAN, MYL1, CD36, CCN3, TYMS, H2AZ1, FBXL5, PKIA, ADCY1, MARCHF3, PPFIA4,
TSPYL5, TGFBR3, ATP8B4, SCAF4, HSPB7, PTP4A3, NACC2, NUDT11, ATP13A3, KCNS3, FBLN1, AMOTL2, TARDBP, NEFH, AMD1, ANPEP, RHOBTB1, GNG11, PDLIM3, NIBAN1, PTK2B, MAPT, PDE4DIP, TCERG1, LMNB2,
FUT8, CAPG, REEP1, ARHGAP29, AVL9, SLC22A17, RNASE2, ING3, RERE, KIF1A, PYGM, ZZEF1, SACS, ANP32E, RPH3A, MSANTD2, AMIGO2, NEO1, CASQ2, EMP3, GRSF1, NECTIN3, ENTREP1, OLFM4, LST1,
TIMP3, XYLT1, ISL1, MSRB2, NAMPT, CGA, CEBPA, FHOD3, USP32P2, DKFZP586I1420, BCL2, GPR183, FBXW12, NCAM1, CAMK2B, CADM1, IGSF1, TIMP1, CITED1, ASPA, MYH2, MTA1, CDH6, MBL2, CDK11A,
TNFRSF25, COXFA4, TNNI2, CX3CR1, ADIPOQ, LOC283683, PHACTR1, ZMAT4, NOTCH1, PPP3CB, KLHL41, MAD2L1, GUCY1B1, SUB1, TRRAP, NAA40, USP9Y, MYL2, PRKDC, TOB2, SIKE1, LRRC40, LDOC1, LAMC1, ACSL1

Gene list: BLK
BLK proto-oncogene, Src family tyrosine kinase. This gene encodes a nonreceptor tyrosine-kinase of the src family of proto-oncogenes that are typically involved in cell proliferation and differentiation. The protein has a role in B-cell receptor signaling and B-cell development. The protein also stimulates insulin synthesis and secretion in response to glucose and enhances the expression of several pancreatic beta-cell transcription factors. [provided by RefSeq, Aug 2010] (NCBI Entrez Gene Database, 640)
Link: https://ncbi.nlm.nih.gov/gene/640
